Gene set: MGS244 C2c12 myotube d5 diff v d3 diff GSE4330
Species: Homo sapiens
Database: Enrichr library SysMyo Muscle Gene Sets
Study: GSE4330
Set type: genes differentially expressed in disease samples or models against controls
Resource: http://sys-myo.rhcloud.com/

Down-regulated or lower (300):
0610007P14RIK, 2310036O22RIK, ABLIM1, ABRACL, ACAT2, ACIN1, ACLY, ACOT1, ACTA2, ACTB, ACTC1, ACTN1, ACTN4, ADAM19, ADCY7, ADSL, AHNAK, AKT1, AKT2, ANAPC5, ANK1, ANKRD1, ANKRD2, ANTXR2, ANXA3,
AP2M1, AP3D1, ARF1, ARF4, ARHGAP1, ARHGDIA, ARPC1B, ARPC2, ATF6, ATP11A, BAIAP2L1, BASP1, BIN1, BNIP2, C1QTNF3, CACNA1S, CACNG1, CAPN2, CAPZB, CASQ2, CCN4, CCND3, CCT2, CD82, CDC20,
CDH15, CDKN1A, CERS2, CHRNA1, CHRNB1, CHTOP, CLIC4, CLTC, CMPK1, CNN2, CNN3, CORO1C, COX16, COX17, COX7B, CRABP2, CRIP2, CSRP1, CTBP1, CTNNA1, CYB5B, CYB5R1, CYP51A1, DAP, DCAF13,
DDX17, DEGS1, DGCR2, DHCR24, DHCR7, DHX15, DLGAP4, DNAJA1, DNAJB11, DYNLRB1, EBNA1BP2, EBP, EFHD1, EGR1, EI24, EIF3A, ELAVL1, EMP1, EMP3, EPS8, ETNK1, ETS2, EVI2A, FAM50A, FASN,
FBXW7, FLNB, FST, FTSJ3, FYN, G0S2, GLRX3, GLTP, GLUD1, GM15118, GPC1, GPN1, HARS1, HES6, HM13, HMGA2, HMGCR, HMGCS1, HNRNPC, HNRNPL, HRAS, HSD17B12, HSPA5, IARS1, IDH1,
IER2, IFT20, IGFBP2, IGFBP6, ILF3, ILKAP, IPO8, IRX3, JPT1, KLF5, KMT2E, LDLR, LIMA1, LMNA, LOXL1, LSS, LUC7L3, MACF1, MANF, MAP7D1, MAT2A, MGP, MPRIP, MRPS21, MSMO1,
MSN, MTCH1, MTSS2, MVD, MYADM, MYBPH, MYH1, MYH3, MYH7, MYH9, MYL6B, MYL9, MYOD1, MYOG, NAB2, NARS1, NAV1, NCBP2, NCOR2, NDE1, NDRG4, NDUFB6, NHP2, NKAIN1, NME1,
NNT, NRAS, NSDHL, OGN, OSTC, OXCT1, PATJ, PCYT2, PDGFRB, PDK3, PDLIM1, PEPD, PHLDA1, PIN1, PLEC, POPDC3, PPID, PRMT1, PRP4K, PRPF19, PSAT1, PSMB6, PSPC1, PSTPIP1, PTGES3,
PTPRF, PTTG1IP, PUF60, QKI, RAB2A, RAPSN, RASA1, RASA3, RB1, RBBP4, RBBP7, RBM18, RCN2, RETREG1, REXO2, RFLNB, RNF149, RNF20, RPN1, RPN2, RRAGC, RRN3, SAMM50, SC5D, SCD5,
SCX, SDC4, SDHA, SEC61A1, SEC61B, SELENOK, SEPTIN9, SERPINF1, SFPQ, SFRP2, SHROOM3, SLC12A2, SLC38A2, SLC39A7, SLC4A7, SLC6A6, SLC6A8, SLIRP, SMAP1, SMARCA4, SMARCE1, SMC2, SMIM7, SND1, SOX11,
SPPL3, SQLE, SREBF1, SRRT, SRSF1, SRSF2, SRSF6, SRSF9, SSB, STK11IP, TBC1D1, TENM3, TGFB3, TIA1, TIMP3, TLN1, TMBIM1, TMEM126A, TNNC2, TPM1, TPM2, TRAF4, TRAM1, TRIO, TUBA1A,
TUBB, TUBB2A, TUBB3, TUBB6, TUBG1, UBAC2, USO1, VAMP5, VASP, VCL, VPS41, WDR1, WDR13, WFS1, WNT10A, WSB2, WWTR1, YWHAB, YWHAE, YWHAQ, YWHAZ, ZC2HC1C, ZDHHC16, ZFP207, ZZZ3
